# CPC006 HCC515 24H-quinacrine dihydrochloride dihydrate-10.0

Organism: Homo sapiens
Source: Enrichr library LINCS L1000 Chem Pert
Set type: genes differentially expressed after treatment with a drug or compound
Resource: https://clue.io/

Up-regulated or higher (55):
C2orf72, CTSE, HTR5A, C1orf54, PRB1, CIAO1, NRTN, ALPK1, ATN1, ADAP1, NALF2, HLA-DMA, PMS2P5, INF2, LINC01565, CCDC6, GNB5, LARP4, BHLHE40, PROS1, TCF12, MSX1, NRSN2, RPAP1, CDC40,
ACTB, PROM1, ADAP2, NVL, CLCN7, ATP2B3, CRISP1, KERA, C2orf68, NOTCH1, CIB2, CACTIN, ANKRA2, CAPN10, NPR1, PCK2, ATP6V1C1, EDEM3, KIAA0509, EFR3B, HDAC6, CCDC30, CLCN4, ACAA2, OAT,
CTRL, GGA2, CDK16, HCCS, DPT

Down-regulated or lower (48):
- ABHD2 (abhydrolase domain containing 2, acylglycerol lipase)
- ACTL8 (actin like 8)
- ANXA2P3 (annexin A2 pseudogene 3)
- ARID5A (AT-rich interaction domain 5A)
- ARTN (artemin)
- ASRGL1 (asparaginase and isoaspartyl peptidase 1)
- ATP5MJ (ATP synthase membrane subunit j)
- AURKA (aurora kinase A)
- C19orf53 (chromosome 19 open reading frame 53)
- CACNA1I (calcium voltage-gated channel subunit alpha1 I)
- CAPN2 (calpain 2)
- CASP1 (caspase 1)
- CCDC81 (coiled-coil domain containing 81)
- CDK9 (cyclin dependent kinase 9)
- CEP57 (centrosomal protein 57)
- CETN3 (centrin 3)
- COPS2 (COP9 signalosome subunit 2)
- CPA4 (carboxypeptidase A4)
- CTTN (cortactin)
- CYP1A1 (cytochrome P450 family 1 subfamily A member 1)
- DAXX (death domain associated protein)
- DCUN1D4 (defective in cullin neddylation 1 domain containing 4)
- DEPDC1 (DEP domain containing 1)
- ECEL1 (endothelin converting enzyme like 1)
- EXTL1 (exostosin like glycosyltransferase 1)
- GABRR2 (gamma-aminobutyric acid type A receptor subunit rho2)
- GAP43 (growth associated protein 43)
- GDI2 (GDP dissociation inhibitor 2)
- GPR21 (G protein-coupled receptor 21)
- GREM2 (gremlin 2, DAN family BMP antagonist)
- HNRNPL (heterogeneous nuclear ribonucleoprotein L)
- HR44
- HSPA1A (heat shock protein family A (Hsp70) member 1A)
- IGHM (immunoglobulin heavy constant mu)
- IPO9 (importin 9)
- JUN (Jun proto-oncogene, AP-1 transcription factor subunit)
- LRRC15 (leucine rich repeat containing 15)
- MACF1 (microtubule actin crosslinking factor 1)
- NOLC1 (nucleolar and coiled-body phosphoprotein 1)
- OXCT1 (3-oxoacid CoA-transferase 1)
- PPP1R13B (protein phosphatase 1 regulatory subunit 13B)
- RTL8C (retrotransposon Gag like 8C)
- SMNDC1 (survival motor neuron domain containing 1)
- SNCA (synuclein alpha)
- SOX11 (SRY-box transcription factor 11)
- STXBP2 (syntaxin binding protein 2)
- THAP11 (THAP domain containing 11)
- ZMYM2 (zinc finger MYM-type containing 2)
